Set: CPC016 MCF7 24H-mifepristone-10.0
Species: Homo sapiens
Database: Enrichr library LINCS L1000 Chem Pert
Set type: genes differentially expressed after treatment with a drug or compound
Resource: https://clue.io/

Up-regulated or higher (61):
ACO2, ADCY2, ADH5, AFF1, ALX3, AMACR, ARPP19, ASRGL1, ATP6V0C, ATXN1, C5, CA14, CAPG, CHKB, CXCR5, DUSP22, EID1, GAR1, GRID2, HNRNPH2, ID3, ID4, IDH2, IFI44L, IL17RC,
IQCK, ITGA5, ITGA6, JAG2, JPT2, L1CAM, MBNL1, NPAT, NQO2, NRG1, PHC1, PHKA1, PKLR, PLSCR2, PLXDC1, PLXNA1, PLXNB1, PODXL, PRX, PSORS1C2, RELB, RFPL2, RFX1, RIMS2, RNASEH2A,
RPL18, SERPINB13, SLC30A10, SLC38A6, SOD2, SPINK2, SRC, SRPK3, SYNRG, TJAP1, YME1L1

Down-regulated or lower (6):
ERAP1 CCNF FBXO38 POP4 TOR1A DSG2
